# Mifepristone_Hs 766T

Organism: Homo sapiens
Source: Harmonizome dataset Tahoe Therapeutics Tahoe 100M Perturbation Atlas
Set type: drug perturbation
Association: gene-drug perturbation associations by differential expression of gene following drug perturbation
Measurement: gene expression by RNA-seq

Mifepristone perturbation in Hs 766T cell line (Tahoe Therapeutics)

Increased expression (100):
- TIMP3 (TIMP metallopeptidase inhibitor 3)
- AHNAK (AHNAK nucleoprotein)
- FLNB (filamin B)
- ENO1 (enolase 1)
- KRT17 (keratin 17)
- SLC35F3 (solute carrier family 35 member F3)
- PODXL (podocalyxin like)
- PLIN2 (perilipin 2)
- POTEF (POTE ankyrin domain family member F)
- KCNMA1 (potassium calcium-activated channel subfamily M alpha 1)
- ITGA6 (integrin subunit alpha 6)
- LDHA (lactate dehydrogenase A)
- KRT14 (keratin 14)
- LMO7 (LIM domain 7)
- PALM2AKAP2 (PALM2 and AKAP2 fusion)
- PSD3 (pleckstrin and Sec7 domain containing 3)
- TRIO (trio Rho guanine nucleotide exchange factor)
- ANXA1 (annexin A1)
- AKAP13 (A-kinase anchoring protein 13)
- MYH9 (myosin heavy chain 9)
- FTH1 (ferritin heavy chain 1)
- ANO1 (anoctamin 1)
- KRT6A (keratin 6A)
- EZR (ezrin)
- HIVEP3 (HIVEP zinc finger 3)
- SULF2 (sulfatase 2)
- MAP4K4 (mitogen-activated protein kinase kinase kinase kinase 4)
- MYOF (myoferlin)
- PLCE1 (phospholipase C epsilon 1)
- SQSTM1 (sequestosome 1)
- TSC22D1 (TSC22 domain family member 1)
- DENND4C (DENN domain containing 4C)
- ANKRD11 (ankyrin repeat domain 11)
- PDE4D (phosphodiesterase 4D)
- EIF4A1 (eukaryotic translation initiation factor 4A1)
- ATP2B4 (ATPase plasma membrane Ca2+ transporting 4)
- CDH11 (cadherin 11)
- PLS3 (plastin 3)
- ATP1B1 (ATPase Na+/K+ transporting subunit beta 1)
- RNF217 (ring finger protein 217)
- ABCA1 (ATP binding cassette subfamily A member 1)
- APLP2 (amyloid beta precursor like protein 2)
- BZW1 (basic leucine zipper and W2 domains 1)
- MBOAT2 (membrane bound glycerophospholipid O-acyltransferase 2)
- ITGB4 (integrin subunit beta 4)
- CALR (calreticulin)
- PLEC (plectin)
- RABGAP1L (RAB GTPase activating protein 1 like)
- ITGA3 (integrin subunit alpha 3)
- LRRFIP1 (LRR binding FLII interacting protein 1)
- SLC2A1 (solute carrier family 2 member 1)
- ACTN4 (actinin alpha 4)
- MCL1 (MCL1 apoptosis regulator, BCL2 family member)
- RASA3 (RAS p21 protein activator 3)
- DSPP (dentin sialophosphoprotein)
- KIAA1671 (KIAA1671)
- RPL4 (ribosomal protein L4)
- ITPR3 (inositol 1,4,5-trisphosphate receptor type 3)
- HSP90AB1 (heat shock protein 90 alpha family class B member 1)
- SERPINE2 (serpin family E member 2)
- PRSS23 (serine protease 23)
- MPRIP (myosin phosphatase Rho interacting protein)
- ABCC5 (ATP binding cassette subfamily C member 5)
- ALCAM (activated leukocyte cell adhesion molecule)
- PDLIM5 (PDZ and LIM domain 5)
- ZMYND8 (zinc finger MYND-type containing 8)
- ENO2 (enolase 2)
- DIAPH1 (diaphanous related formin 1)
- KCNK1 (potassium two pore domain channel subfamily K member 1)
- STK10 (serine/threonine kinase 10)
- CAP1 (cyclase associated actin cytoskeleton regulatory protein 1)
- AMOTL1 (angiomotin like 1)
- MYL6 (myosin light chain 6)
- DGKD (diacylglycerol kinase delta)
- CALB1 (calbindin 1)
- AHNAK2 (AHNAK nucleoprotein 2)
- PPP1R15A (protein phosphatase 1 regulatory subunit 15A)
- RASAL2 (RAS protein activator like 2)
- RPL3 (ribosomal protein L3)
- MXRA5 (matrix remodeling associated 5)
- ETS1 (ETS proto-oncogene 1, transcription factor)
- RCOR1 (REST corepressor 1)
- YBX1 (Y-box binding protein 1)
- ASAP2 (ArfGAP with SH3 domain, ankyrin repeat and PH domain 2)
- LAMB3 (laminin subunit beta 3)
- UBR4 (ubiquitin protein ligase E3 component n-recognin 4)
- PGK1 (phosphoglycerate kinase 1)
- HMGA2 (high mobility group AT-hook 2)
- NCOR2 (nuclear receptor corepressor 2)
- EFNB2 (ephrin B2)
- CDC42BPB (CDC42 binding protein kinase beta)
- PDK4 (pyruvate dehydrogenase kinase 4)
- FOXO1 (forkhead box O1)
- PICALM (phosphatidylinositol binding clathrin assembly protein)
- TNS3 (tensin 3)
- CSNK1E (casein kinase 1 epsilon)
- PTPN14 (protein tyrosine phosphatase non-receptor type 14)
- EEF2 (eukaryotic translation elongation factor 2)
- OXSR1 (oxidative stress responsive kinase 1)
- EIF4G3 (eukaryotic translation initiation factor 4 gamma 3)

Decreased expression (100):
GAPDH, CLU, KIAA1217, RIN2, NDRG1, KMT2E, DHRS3, SMAD3, RPS6, NRIP1, ITCH, NRG1, ADAMTS16, RPS2, CTNND1, DPYD, GOLGA4, DSTN, ERC2, STC1, ARFGEF2, RBM39, FOXP1, NFAT5, RPS21,
CBFA2T2, OSMR, H1-0, ANKRD33B, NCEH1, MINDY2, HM13, KTN1, NUCKS1, TGM2, AP3B1, BMAL2, IGF2, COG5, MBNL1, DLG1, PPFIBP1, LMNA, YBX3, TRAM1, ANKRD10, AP2B1, DOK5, MBNL2, CEMIP,
DDX17, WSB1, FN1, RPL21, MTSS1, DPM1, PIBF1, ANO6, ARRDC3, NAP1L1, LOC112694756, FNIP1, ANKHD1, MAP1LC3B, MYO9A, HIP1, METTL15, PTK2, RPS13, TPX2, AKAP9, PCCA, BZW2, ARID4B, EHF,
FNBP1, SPATS2L, CLTC, TRPC4AP, RPL8, CMIP, GOLT1B, RLF, RSRP1, TAF1D, PNISR, ACER3, SEPTIN9, ERO1A, EFHD2, UFM1, SEC31A, NDE1, SUCO, IMMP2L, LUC7L3, SSBP2, ZCCHC7, ZFAND3, ANTXR2
